NEK6 knockdown 96h HCC515
Homo sapiens, Enrichr library L1000 Kinase and GPCR Perturbations

Set type: genes differentially expressed after knockdown, knockout, mutation or overexpression of the named gene
Resource: https://clue.io/

Up-regulated or higher (300):
ABI1, ABL2, ABR, ACOT11, ADAM17, ADCY6, ADGRE3, ADGRF1, ADRA1B, AIRIM, ALDH5A1, ALOX12, ANKMY1, AP3B2, APAF1, APOL2, ARHGAP15, ARHGDIB, ARHGEF17, ARID3B, ARMC1, ASB1, ASCC1, ASCC2, ATP1B4,
ATP2A2, ATP4A, ATP6V0A2, BAHCC1, BAX, BCAP31, BET1L, BFAR, BTN3A1, BYSL, BZW2, C12orf43, CACNA1G, CADM4, CCAR2, CCL20, CCT8, CDC14A, CDIP1, CEACAM7, CHRNA10, CLDN17, CLEC1B, CLN8, CNOT9,
CNTN5, COA7, CRCP, CRYBG2, CSPP1, CTSZ, CYLC1, CYRIB, DCAF10, DCAF17, DCTN5, DCUN1D2, DDX3X, DGCR6L, DHDDS, DHX34, DHX35, DPEP3, DYNC2I1, EDC3, EFL1, EGFL6, EIF3J, EIF4E2, EPB41L4A,
EPO, FAR2, FARS2, FASN, FBXL7, FRMPD1, FRS2, FRS3, FSCN2, GABARAPL3, GBX2, GH1, GHSR, GLP1R, GM2A, GMDS, GNL3LP1, GOLGA2P5, GOSR1, GOT1, GPR6, GRIK1, GRM5, GSDMD, H2BC3,
HACD3, HERC2P3, HGC6.3, HK3, HOXA6, HSD3B1, HTR2C, HTR7, ICE2, IGHA1, IL17A, IL23A, INSIG1, IPO8, IQCB1, IQCK, IRGC, ITGA6, KCNAB1, KCNH1, KIAA0319, KIAA1661, KIF25, KLF17P1, KLRA1P,
KRAS, KRT35, KRT37, L3MBTL1, LAP3, LAPTM4A, LILRP2, LINC00474, LINS1, LLPH, LMO7, LOC100130741, LOC257152, LOC339290, LOC79999, LPIN2, LRCH3, LRRC8B, LRTM1, MACF1, MAGEA8, MAGEB3, MAGEL2, MAP1A, MBL1P,
METTL2B, MFGE8, MGAT3, MNS1, MRPL20, MRPL34, MRS2, MRTFA, MS4A12, MSH6, MTARC1, MTCH1, MTF2, MTMR3, MYEF2, MYH13, MYLK, MYO7A, MYOM1, NAALAD2, NAT10, NEUROG2, NFASC, NFRKB, NOL10,
NPY2R, NSG2, NUCLEOLIN, OGT, OLFML1, OLFML2A, OPRM1, OR10H1, OR7C1, ORAI2, P2RX7, PAPPA2, PCMTD2, PCSK2, PCSK5, PGP, PIK3R3, PITPNB, PLEKHA1, PLEKHA6, PMS1, POLR3E, PPARD, PPP4R4, PRDM5,
PRKCA, PRR13, PRR5, PTGIR, PTK6, PTPRB, PTPRC, PVT1, RAB11FIP3, RAB40C, RABGGTB, RAD52, RANBP9, RAP2A, RBCK1, RECQL, RECQL5, RGP1, RGS11, RIMS1, RNF186, RNF24, RNLS, RPA4, RPN1,
RRAGB, RRN3P1, RRS1, RTF1, RXRG, SAA3P, SAFB2, SCARB1, SEMA3C, SEMA3D, SEZ6L, SIRT5, SLC12A6, SLC12A7, SLC12A9, SLC18A3, SLC2A10, SLC7A4, SLCO5A1, SLITRK2, SMARCE1, SNAP25, SNCG, SNX29P2, SOHLH2,
SORCS3, SOX1, SOX2, SPACA1, SPHK2, SPIDR, ST8SIA3, STK38, STX16, STX7, SULT4A1, SUPT4H1, SYNJ2BP, SYNPO2L, SYT13, TAX1BP3, TCF20, TGM1, TLL2, TMEM143, TPM2, TRIM27, TRIM3, TRMT1, TRMT1L,
TSC2, TSEN2, TSHZ2, TYW1, UBIAD1, UBXN8, UCN, ULK2, UMPS, UTP6, VPS33A, VSIG10, WNT3, YBX2, YOD1, ZBTB14, ZFYVE16, ZNF140, ZNF165, ZNF224, ZNF384, ZNF549, ZNF580, ZNF589, ZPR1P1

Down-regulated or lower (300):
AARS1, ACAD10, ACBD3, ACTR1B, ADAM20, ADAMTS7, ADAMTSL4, ADARB1, ADD2, ADGRB1, AGBL5, AGFG1, AGO1, ALS2CL, AMBN, AMELY, ANKH, ANKRD12, ANTXR1, APOBEC3C, APOL6, APOOL, AQP2, ARAP2, ARHGAP29,
ARID4B, ATG13, B3GAT3, B4GALNT1, BEAN1, BLCAP, C14ORF56, CCNO, CD151, CDIPT, CDK19, CFAP410, CHIA, CHIT1, CHRNE, CLBA1, CLCC1, CLDN16, CMC2, CMTM6, CTF1, CTNNA3, CTPS2, CYP1A2, DAPP1,
DCLRE1B, DDX47, DHRS12, DNAJC8, DNASE1L1, DPY19L1, DRC4, DTNB, DUSP4, EEF1AKMT2, EFCAB6, EFCC1, EIF2D, ELOVL1, ESR1, ETAA1, F2R, FAF2, FAM76A, FAN1, FCGR3B, FER1L4, FGF3, FKBP15, FN3KRP,
FOXA2, FOXJ1, FRMD8, FXR2, GAPDH, GCAT, GCGR, GLRA2, GPATCH4, GPR25, GPR31, GPR50, GRK6, GRM1, GSK3A, GSN-AS1, GSTT4, GTSE1, H2AC8, HACL2, HAUS6, HBQ1, HLA-DQB2, HMG20B, HMGXB4,
HOXD10, HS3ST3B1, HTR3B, HUS1, IDS, IFIT5, IGHG1, IKZF2, IRF4, KCNJ5, KCTD2, KLK14, KMT2A, KRT38, KRT76, KRTAP5-8, KRTAP5-9, LIMK1, LMAN1, LOC100131510, LOC440792, LOC730227, LRFN4, LRP10, LRRC75B,
LTA, MAPK4, MCPH1, MELTF, MOGAT2, MOS, MPP2, MRPL40, MSC, MZT2B, NACA, NBR1, NBR2, NCAPG, NCS1, NDRG4, NECTIN1, NFIC, NKRF, NME7, NPTN, NSFL1C, NT5C, NT5M, NTN3,
NUP153, NUP160, OGFOD3, OR12D2, OTUD4, OXSM, OXT, PACSIN3, PANK3, PARVB, PCBD1, PCDHGA8, PCGF1, PCYT2, PDCD1, PDCL, PDE7B, PDK2, PGRMC1, PHF2, PLK4, PLPPR2, POLQ, POLR1B, POLR2C,
POLR3F, PPFIA2, PPID, PPM1A, PPM1F, PRKACG, PRMT2IP, PRR16, PRRC2A, PRRG2, PSG11, PSG7, PSMC5, PTPN9, RARB, REEP4, RGR, RGS6, RGSL1, RIF1, RNASE2, RNF123, RNF39, RPL10L, RPL11,
RPL13, RPL13A, RPL15, RPL17, RPL18, RPL21, RPL23A, RPL24, RPL27, RPL30, RPL32, RPL35A, RPL36A, RPL37, RPL39, RPS10, RPS12, RPS13, RPS15A, RPS18, RPS27, RPS3, RPS3A, RPS6KB2, RPSA,
RRAGA, S100A13, SAG, SAP130, SCAND2P, SCAP, SEMA7A, SF3B5, SFT2D2, SGK2, SLC14A2, SLC6A2, SLITRK5, SMG6, SMIM14, SMO, SNTB1, SOCS6, SPA17, SPACA9, SPAG6, SPAG7, SPIN1, SQSTM1, SRSF9,
SSNA1, SSX7, ST8SIA4, ST8SIA5, STK11, STRADA, STX11, STYXL1, TBC1D29P, TCF7, TEX261, TEX28, TFEB, TIMELESS, TMEM121, TNFRSF13B, TNR, TOE1, TP53AIP1, TRBV10-2, TRD, TRIM68, TRMO, TRPV5, TSPY1,
TWF1, UBC, UBOX5, UFD1, ULBP2, USP16, USP19, USP25, VAMP3, WARS2, WDCP, WDR59, WNT10B, YEATS4, ZBTB7B, ZIC4, ZNF208, ZNF212, ZNF273, ZNF274, ZNF280B, ZNF669, ZNF862, ZNHIT6, ZP2
